Organism: Homo sapiens
Source: Harmonizome dataset Carcinogenome Chemical Perturbation Carcinogenicity Signatures
Set type: small molecule perturbation
Association: gene-small molecule perturbation associations by differential expression of gene following small molecule perturbation
Measurement: gene expression by L1000 assay

Increased expression (13):
CNRIP1, TSEN2, MAP7, KLHL9, ACAA1, FZD7, BZW2, LLGL2, RNF125, ERMP1, CNPY3, MGST3, USP6NL

Decreased expression (18):
- BAG3 (BAG cochaperone 3)
- KIF14 (kinesin family member 14)
- MT1X (metallothionein 1X)
- SGK1 (serum/glucocorticoid regulated kinase 1)
- IFRD2 (interferon related developmental regulator 2)
- NGRN (neugrin, neurite outgrowth associated)
- TMEM115 (transmembrane protein 115)
- MT2A (metallothionein 2A)
- ASPM (assembly factor for spindle microtubules)
- GDF15 (growth differentiation factor 15)
- MTERF3 (mitochondrial transcription termination factor 3)
- CDKN2C (cyclin dependent kinase inhibitor 2C)
- MUC6 (mucin 6, oligomeric mucus/gel-forming (gene/pseudogene))
- CEBPB (CCAAT enhancer binding protein beta)
- SFMBT1 (Scm like with four mbt domains 1)
- TUSC2 (tumor suppressor 2, mitochondrial calcium regulator)
- SYNC (syncoilin, intermediate filament protein)
- DUSP13A (dual specificity phosphatase 13A)

Gene list: CRCGN016_MCF10A.TP53.M_24H:J21
nitrobenzene 11.42 um perturbation at 24 h in MCF10A.TP53.M (Carcinogenome)
